# BRD-K28937085

Organism: Homo sapiens
Source: Harmonizome dataset LINCS L1000 CMAP Chemical Perturbation Consensus Signatures
Set type: small molecule perturbation
Association: gene-small molecule associations by differential expression of gene following small molecule perturbation
Measurement: gene expression by L1000 assay

Increased expression (287):
C7, MAPK13, CCL2, FILIP1L, LAMA3, TAAR5, TBXA2R, USP14, PHAF1, PKD1L1-AS1, ADH1B, PCYOX1, KCNK3, GTF2H3, TRH, CHD2, RARRES2, DNAH2, F8, SLC6A11, SFTPD, IL36RN, ANKRD53, ABCA8, PDE6G,
LRRC36, GML, CAV2, KCNK2, TNFSF14, KCNK10, CYP17A1, RBPJL, EBF2, PGRMC1, OGFOD1, KRT12, SLC34A2, CDH11, INO80D, DENND2D, STAT3, ZMAT3, SHB, TNS1, FCN3, TEX13B, AGER, IL3RA, LAMA2,
KLHL29, ADAM17, SLC2A1, SERPINB13, TRIM22, BPNT1, F2RL3, TUBA3D, ITPRID2, DNASE1L3, MFAP4, OPA3, SLPI, CCR8, CMA1, EFNB1, CLN8, PROX1, IL36G, PHC3, ZBTB44, DCPH1, INHBC, TAF2, NGFR,
ALOXE3, ARTN, PLAT, GDF10, SDHB, MAP1LC3C, WNT11, TH, NPY6RP, ST7L, TMSB4Y, PSMD7, PSG4, CETP, CARTPT, AKIRIN1, DDX3Y, SLC17A4, ILF2, FOXP3, ZNF132, THBS1, MYDGF, TNR, TNFRSF10D,
RHO, DUSP14, MEIS1, DDX52, DRAM1, POLR1B, SMCP, GATC, SH3PXD2A, SERPINA5, PRRG4, SS18, C1QBP, EPO, HNRNPK, PRAMEF12, SH3TC2, OLAH, ZBED2, PKLR, OR2H1, CELP, AIPL1, TUBA8, TSHZ2,
ZNF44, SCIN, PODNL1, PCDHGB6, SEMA3G, CYP2W1, SERPINA6, TIMM17A, CYP21A2, CTR9, PLA2G3, PSMD12, PPP1R12B, MUC1, FRMD4A, TMEM14A, PLA2G1B, ABCA3, TBX4, ZSCAN9, DBH, TTPAL, TCP10L, NOD2, HFE,
SRSF4, FGF20, SFTPA2, SPN, GNL3L, AKT1, NTRK1, KCNA1, ALS2CL, HTATSF1, PDCD5, GNAT2, CCDC102B, C6, ZNF536, DDX21, ZNF160, FDXR, POM121L2, MBTD1, MFSD11, AOC3, FGF5, GDAP2, VGLL1,
PRPH, FCN2, RNF125, XRCC2, RBBP4, ADAT1, PNMT, CNR2, GRM4, MEGF8, ZNF611, CYP2U1, OR3A2, ACSL5, HP, MMP19, CPB1, CLCN5, RET, CAPZA1, OR10H3, C1RL, PRRG3, CNIH4, PIWIL2,
CYB5B, HNRNPC, PCBD1, CSPG4, SOCS3, INE1, FGF23, UXT, TMEM40, EIF5, SLC17A9, F2RL2, MRPS15, SCGB2A1, MMP26, DYM, DIP2A, SEMA6B, CD19, FAAP24, ANXA9, UBQLN4, ATG10, KDM5D, REM1,
RNF24, LAMA4, STAP2, GLTP, CSNK1G1, RAD21, SNTB1, MOB1A, TMEM53, PIGC, FLRT3, ITGA9, CNTFR, GPR4, MRAP, WBP4, ARSJ, PREX2, F11, ZNF221, TUB, CSF3, TIMM23, TDG, TLR2,
MATN1, SFTPC, POLH, PSMD11, ELOVL5, POU3F4, ALPP, PLCXD1, RABGGTB, CFB, GCNT4, SLC6A3, KLHL28, VPS53, KMT5A, OR2C1, PADI3, UNC5C, MRPL13, OTUB2, PDHA2, SFPQ, NAA15, VEZT, KRT19,
NOVA2, PGLYRP4, ZNF23, MROH7, TWSG1, DAPP1, C4BPA, ADIRF, INSL3, TMEM165, ADGRF5, GHR

Decreased expression (221):
CPVL, PMEL, CD14, HSP90B2P, DCT, TBC1D1, ITGB5, CAPN10, LYPD3, STK25, APBA2, ADCY2, SLC7A7, CTNNBIP1, MAFB, BASP1, NAXD, USP3, RPS4X, RPS27, ZNF37BP, FCN1, SRF, S100A12, ZNF142,
SCLY, KYNU, MOK, SIDT2, PDS5B, SIK3, SLC25A13, SAMM50, ACTR3B, ZBTB14, WDR19, FAM184A, CBFA2T2, HINFP, SV2B, CHST10, TAF6, ZNF668, SGSM3, GPRC5C, UBL3, KIF5C, UBXN2B, CBR1, RPS27A,
ERBB4, CHN2, HHIPL2, PPFIBP2, H3C1, HIC2, ATG4B, SYNE1, PLEKHA5, GMDS, SERTAD3, PLEKHM2, TRIP4, SNCA, BRINP1, OGFOD2, DNAJC11, CD1D, SPOCK1, CLDN6, MLANA, TMEM127, APOBEC1, ARHGEF5, PRKX,
ATP5MF, ALX1, PARP12, BCL7A, TPCN1, IL17A, CCPG1, MAP6D1, ERCC6L, METTL22, LHPP, TBC1D12, RXRA, HGSNAT, ZC4H2, SLC37A4, FRAT2, FAHD2A, MTMR12, CASP9, DGKD, COBL, DCLK1, TCF7L2, ZNF518A,
PIK3C2G, MED27, RPS13, HDLBP, DIP2C, JMJD1C, NAA60, NSUN5, VIPAS39, PPP1R7, C1orf159, SCAPER, BRD3, CEP162, EIF4E2, PARP8, METTL9, PLBD1, PPP4R3B, NUMA1, CCDC81, VPS37C, KHSRP, PRDM13, NAMPT,
KCNN2, WRN, KDM5B, MTMR14, LRRC47, STX1A, ABCC10, TMPRSS15, SCO2, MTMR11, CLSTN1, RASA1, RNF144A, THUMPD1, MLPH, ZMIZ2, PRKCZ, TUFM, TREM1, IRX5, ARIH2, DEAF1, CREB1, GTF3C1, AGFG1,
TSPAN4, ATAT1, NELFE, GLT8D1, NAP1L3, NDRG3, PICALM, DYNC2H1, ALMS1, H2BC21, ARHGEF4, RABGAP1L, TMCO6, SYCP2, GLB1L2, ABCB6, TPD52L2, ANKMY2, QPCT, UCHL1, PF4, MIOS, SRPK2, FARP2, ZBED4,
FZD3, NRTN, PTEN, ADGRE1, GORASP1, TBC1D22A, NELL1, DCAF8, CEP68, DOP1A, BACE2, GGA1, INTS3, IL10RA, NFRKB, SVIL, CSGALNACT1, FUT9, THOC5, CCP110, C1orf115, TP53I11, DUOX2, ACTN1, NCOA1,
PACSIN2, EPHX2, PCSK1N, MAN1A2, CCNB1IP1, LTA4H, TGFBR1, PDK3, APC, KPTN, ING2, CCDC88C, SERHL2, PIGQ, RAP1GAP2, TYR, NAGPA, PHF1, ARHGEF9, MTG1, ORC5
